Gene list: IL13RA1 Stimulation of gene product human GSE8853 sample 3064
Species: Homo sapiens
Database: Enrichr library Gene Perturbations from GEO
Study: GSE8853
Set type: genes differentially expressed after knockdown, knockout, mutation or overexpression of the named gene
Resource: http://www.ncbi.nlm.nih.gov/geo/

Up-regulated or higher (291):
ACSL3, ACTN1, ADAM9, AHR, ALDH9A1, ANO1, ANXA1, ANXA3, ANXA4, ANXA8, AQP3, AREG, ARHGEF37, ARPC3, ARPC5L, ATP5MK, ATP5PF, AVPI1, B2M, BIRC2, BMAL2, BOLA3, BORCS7, BTBD3, BTG1,
BZW2, C1orf74, C21orf91, CA2, CALM2, CANT1, CAPN14, CASP7, CAT, CAV1, CAV2, CCL26, CCNA1, CCT6A, CD55, CD59, CD9, CDH26, CDH3, CEBPD, CIAO2A, CISH, CKS2, CLDN1, CLGN,
CLNS1A, CMC2, CMSS1, COL5A2, COMMD8, COX7A2, COXFA4, CRYBG1, CSTA, CTSC, CXCL1, CXCL14, CXCL6, CXCL8, CYCS, CYP3A5, DDX21, DNTTIP2, DPM1, DSC3, DSG3, DUOXA1, EEF1B2, EFR3A, EHF,
EIF3E, ELK3, EMB, EMC3, EPCAM, ERH, EXOSC8, FAM110C, FAM217B, FAU, FOXQ1, FTL, FZD10, GADD45A, GALNT7, GCNT3, GGCT, GGH, GJB2, GJB6, GLDC, GPCPD1, GPX4, GTF3C6, HADHB,
HAS3, HEXB, HK1, HNRNPA1P10, HSBP1L1, HSP90AA1, HSPA8, HSPE1, HSPH1, IFI16, IFNGR2, IGFBP7, IL13RA2, IRF6, IRS2, ITGAE, ITGAV, KARS1, KCTD12, KITLG, KLHL2, KLK7, KRT16, KRT17, KRT6C,
KTN1, LBH, LDHB, LGALSL, LIMA1, LITAF, LOC100129550, LOC100288152, LOXL4, LRRC31, LRRC8D, LTA4H, LYPD6B, MAL, MAOA, MAPK6, MPHOSPH6, MREG, MRFAP1, MRPL1, MRPL3, MRPL32, MRPL47, MRPS23, MT-CO1,
MT-CO2, MT-ND4, MTIF2, MTSS1, MYO1B, MYOF, NABP1, NAE1, NARS1, NDFIP2, NDUFB5, NELL2, NFIL3, NMI, NOD2, NOP58, NPIPB5, NPM1, NPTN, NSA2, NT5C3A, ODC1, OSMR, PABPC3, PAK2,
PALLD, PALM2AKAP2, PARK7, PDCD10, PDZK1IP1, PHACTR3, PHLDB2, PITRM1, PLEKHA1, PPA1, PSMD14, PSME2, PTHLH, PTP4A1, PXDN, RAB31, RAP1B, RASGRP1, RBBP8, RGS2, RIN2, RND3, RNF13, RPF2, RPL11,
RPL14, RPL21, RPL22L1, RPL24, RPL26, RPL26L1, RPL27, RPL27A, RPL30, RPL34, RPL35, RPL36, RPL36A, RPL39, RPL5, RPL7L1, RPL9, RPS15A, RPS18, RPS24, RPS25, RPS3A, RPS4X, RPS5, RPS7,
RPS8, RPSA, RSL24D1, SACM1L, SBDS, SEC62, SEPHS2, SEPTIN10, SERBP1, SERINC5, SERPINB13, SERPINB2, SERPINB3, SERPINB4, SERPINB7, SGK1, SH3YL1, SIDT1, SLC26A2, SLC30A1, SLC49A4, SLIRP, SLK, SNAI2, SNHG1,
SNHG6, SNHG8, SNRPG, SOWAHC, SPINT2, SRP19, SRP9, ST6GAL1, STAC, SUSD6, TBCA, TENM2, TFPI2, TGFBR1, THBD, THBS2, TMA7, TMEM123, TMSB10, TMTC3, TNC, TNFAIP6, TNFSF10, TPT1, TRIM16,
TUBA1A, TXN, UAP1, UBB, UBLCP1, UFD1, UQCRC1, UQCRQ, VBP1, WFDC21P, XPR1, YBX1, YBX3, YWHAG, YWHAQ, ZBED2

Down-regulated or lower (309):
PAPSS1 C3 KRT15 EMP1 PSAP TP53I3 SPRR3 MAFB GLTP GPD1L DHRS3 ARRDC4 CLCA4 SYTL2 MXRA5 CRNN ACKR3 CTSB GPRC5A CD24 MT1G TUBA1B MT1HL1 ERO1A ELF3
GRHL1 COXFA4L3 MIF DSC2 ACTG1 MIR205HG MGST2 MALL ADGRG1 LUZP6 SLC6A14 SERINC3 PPP1R14C CEACAM6 JUP MT1X ASAH1 PI3 SEMA4B TAX1BP3 TRAM1 UBC TSC22D3 IFI44L VAMP8
ALDH3A2 SRP68 AHNAK2 TCN1 DHCR24 ASAP2 PPP3CA GJA1 CCNDBP1 LOC440434 RPL23A KLHDC8B ATRAID G0S2 TMBIM1 TM9SF2 SASH1 SLC3A2 MXI1 AKR1B10 TMEM59 RPLP0P6 DHRS9 SNX3 RAB25
ST6GALNAC1 SCEL H2BC5 PMEPA1 TUBA1C FHL2 BHLHE40 LDHA DSG2 ZNF185 DNAJB1 FXYD3 DDR1 PFKFB3 SDC1 PARP4 CCNI NAGK NBPF14 KLHDC2 RCOR1 VSIG10L MT1F ANXA2 EIF1
TGFBI FRMD6 LAMB3 SLC13A5 TGM1 KRT5 OCIAD2 SERPINB5 NDRG1 AKR1C1 SERPINA3 LGALS1 SLPI NHSL3 NMU MGST1 IGFBP3 TUBA4A ENTPD3 FLRT2 PYGL LOC100505584 FGFBP1 COX7A2L GAPDH
DEFB1 IL1RN PTTG1IP CAST PRDX1 KRT19 TMPRSS11E ATP1B1 RPS26 KRT6B CLDN7 GARS1 KANK4 TMED10 IER2 PNLIPRP3 IFI44 ECM1 CTSH EHBP1 TSPAN6 CTSV GNAS TPM1 ETFB
SPRR2B H2AC19 DTX4 S100A8 MSMO1 SLC7A5 KRT14 ACTB SPRR1A SLC7A11 SAT1 HPGD FTH1 CD63 DCBLD1 MT1H LRRC8A TMEM258 NRARP MX1 SPPL2A SPINK7 ESRP1 ID1 CDH1
GDPD3 SDC4 RASA1 TALDO1 NEBL LAMC2 RPL8 RHOA GPX1 VDAC2 LAPTM4B ISG15 DERA PTTG1 TXNDC17 AGR2 S100A14 SH3KBP1 PCYOX1 ANXA11 B4GALT5 MAPRE1 SERPINB1 SPCS2P4 NPEPPS
MBOAT2 S100A4 GLUD1 SERPINE2 ATP6V1D JTB OSTF1 ALDOA HSPA1B LTBP1 IRF9 HMGN2 CKAP4 LYPD3 RCC2 ENDOD1 H1-2 MKNK2 SLC2A1 GLUL TST LCN2 TXNDC5 GDF15 PRSS23
ANXA5 S100A9 PRDX5 DDIT4 RPLP0 NET1 STEAP4 EEF1G ARPC1B RHCG CEACAM5 ADIRF GABARAP S100A10 IVL SACK1D ABLIM1 S100P PLAC8 TMBIM6 SRI RPN2 MAFF FN1 IDI1
IFITM3 CCL20 DBI ATP6V1E1 FTH1P5 CLCA2 PPL SLC38A2 HSPA1A SOX9 ASS1 SEC11A HSPB1 S100A2 FERMT1 APLP2 RAB5IF FAM107B PSAT1 CSTB KRT13 ARL6IP5 S100A6 MAP3K4 CA12
ID2 UBE2H TRMT112 SERPINE1 UBD RAB27B IFIT1 LAMTOR5 ARPC1A MT-ND3 MT2A MT1E S100A16 SAMD9 VLDLR GABARAPL2 CHMP4B CAPNS1 YWHAZ INAVA VIM FABP5 S100A11 CEACAM1 STK24
SAA2 NEURL1B IFI27 LMBRD1 A2ML1 PTGR1 SPRR1B PCBP1 CELSR2
